PFDN4
Homo sapiens, Harmonizome dataset LINCS L1000 CMAP CRISPR Knockout Consensus Signatures

prefoldin subunit 4. This gene encodes a member of the prefoldin beta subunit family. The encoded protein is one of six subunits of prefoldin, a molecular chaperone complex that binds and stabilizes newly synthesized polypeptides, thereby allowing them to fold correctly. The complex, consisting of two alpha and four beta subunits, forms a double beta barrel assembly with six protruding coiled-coils. [provided by RefSeq, Jul 2008] (NCBI Entrez Gene Database, 5203)

Link: https://ncbi.nlm.nih.gov/gene/5203
Set type: gene perturbation
Association: gene-gene associations by differential expression of gene A following perturbation of gene B
Measurement: gene expression by L1000 assay

Increased expression (250):
NFKBIE, BLTP2, MGLL, TFF1, CEACAM5, IFITM1, CXCL14, MT1H, SFRP1, SATB2, REG1A, CDH17, POU2AF1, LAMB1, CRABP1, CEACAM7, ALDH1A1, MT2A, PDZK1IP1, TFPI, TUBB2A, FGFR1, G0S2, MZB1, AOC1,
REG1B, TMEM176B, PITX3, MARCKS, PROM1, TFF3, CXCL12, EIF5, MT1HL1, CASP10, ZNF185, SPINK2, TADA2A, EPB41L3, ACAA2, BAMBI, F2RL1, EPHB2, AGR2, MAFB, PLIN2, LGALS13, OLFM4, PTCH1, TICAM1,
SPAG5, IGFBP6, MMP12, DHRS11, ABCB1, DUSP5, PRSS3, HEPH, DDX21, RFX5, RBM47, RARRES1, GRINA, GPA33, CD81, TSPAN8, CRYBG1, MUC2, LY75, RHOH, MUC13, DNMT3B, LPIN1, ABCA8, SELENBP1,
FAM222B, FABP1, PODXL, TUBB2B, AKR7A3, ADAT1, TMT1A, MCOLN1, IRF1, HOXB7, TRIM44, ADGRG2, DPEP1, ERAP2, TNFSF4, WARS1, SIRT3, IFITM2, ANK3, KRT20, FLNB, IKZF1, SLC39A8, SLC26A3, PHLDA1,
ATP10B, CTSZ, TMEM176A, TACC1, FSTL1, MT1G, GALNT6, REG3A, IER5, GBP2, LSP1, PLAT, PRKCB, MAGEA3, CLCA1, RAB11FIP1, POSTN, PSAP, IL32, PIM2, DDR2, PSMB8, GBP1, IL2RG, ZG16,
CALB1, PDGFD, MMP3, CILP, ATP2A3, PIM1, CDA, SWAP70, TPD52, IL15RA, KLF10, DLD, UBE2S, BMP6, ERLIN2, SERPINE2, RARRES2, IGF1, CCN2, DNAJC12, LIN28A, ADM, RCAN1, CDH1, BICC1,
PDLIM2, DSP, CNDP2, PCSK1N, ECM1, ETFB, SERPINB5, IKBKE, ATP1A1, P2RX5, SPATA20, MT1X, SEMA3B, IGFBP5, CHP2, TNFRSF17, CHRDL1, KLK1, PNMA1, NDRG1, SMAGP, NFE2L3, DHRS9, RETSAT, PNPLA6,
DNTT, PCGF2, PLOD3, SERPINA1, CDKN1C, CXCL3, DUSP2, PRKCSH, NSG1, ADD3, ITPR3, SCAND1, CLIP2, L1TD1, CGA, TTC39A, MPP1, MEP1A, DCPH1, BRD4, BST2, CCNA2, VPS13C, CXCR4, CCNF,
FLNA, FMO2, UPF3B, DEPDC1B, CALCA, WNT4, KLK12, CDX1, MTA1, NPEPL1, HSD11B2, BOP1, IARS2, TLE2, APOL2, ENPP1, ATF3, AP1M2, BMP2, CCNB1, HTATIP2, PSMB9, SORBS3, PLIN3, RASA4,
CTSA, HPRT1, PTPRD, IFRD2, CD74, TLCD3A, CRIM1, INAVA, CASP7, CYP26B1, HSD17B8, GUCA2A, PMEL, ARPC1B, HBEGF, MAP2K2, KRT18, NR1I2, PTGER2, C1R, SMAD7, ZMYND8, CDC20, NOX1, KLF6

Decreased expression (249):
ADI1, DIPK1A, MYBPC1, RGCC, NUSAP1, GNAS, TMSB15A, NIBAN1, MEF2C, HMGCS1, GRIA2, CYB5A, CSTA, AQP3, MEIS2, SERPINB8, S100A2, PDGFC, TNIK, LTF, AQP4, PLPPR1, GFAP, MS4A3, SLC25A14,
CD9, CSRP3, S100P, S100A8, EPHA4, ABHD4, LMO3, ALCAM, MAOA, ITGAV, CLC, REEP1, S100A9, ZNF395, FCER1A, CX3CR1, DNM3, GTPBP8, COBLL1, SLC1A3, ABCC4, BCAT1, RAB33A, SLPI, AUTS2,
BID, OMG, ARPP19, F5, CHI3L2, TMEM267, NMU, CA2, TTN, TRIM13, SOX9, SCGB1A1, COL11A1, ENC1, MSMB, HPGD, CHI3L1, ENPP4, PKIA, NCAM1, HINT1, CYFIP1, MSLN, CHST15, CNPY3,
SNX3, RNASE2, SERPINI1, RELB, RDX, ALOX5AP, LRIG1, PCDH17, POPDC3, PPP1R3C, RAPGEF5, COL4A5, LRRN3, TANC2, TGFBI, EVI2A, ARNT2, DOK5, ALDH3A2, EPHX1, CD58, KRT13, ETNPPL, PCSK6, PFDN5,
PCLAF, ACYP2, PON3, COXFA4, CD40, FHL1, NOP10, NMB, VSIG4, ANOS1, APOC1, CNN3, IFT25, BAG2, GYG1, NDUFS4, STC2, GTF2I, CTNNA2, MSMO1, ALOX5, SNRPG, NKX3-1, PGC, KCNN3,
COX7B, CCL14, ELANE, TXNDC9, AKR1C2, HTRA1, CUEDC1, SCGB2A1, SCRG1, GEM, SOX11, ITGB4, DLK1, ATP6V1E1, SH3BGR, RTN1, CPA3, ATAD2, SERPINF1, HPGDS, ARHGEF4, SAR1B, ZNF652, TNFSF10, C3,
APOC2, MANSC1, CLDND1, GPC4, RPA3, NCF4, COMT, PLEKHB1, MAP3K2, ASPN, HIPK3, FGFR2, ACTN2, NRGN, GPM6A, PRPS1, SCN3B, TIMM8B, ANKRD49, MYO1B, GPR19, GCLC, CPB2, CHCHD2, HS3ST1,
CLGN, OSMR, UBL3, MYOZ2, MYOM1, FRZB, MARCHF1, GUCY1B1, COMMD3, DCLK1, MEIS1, MICAL2, HBB, ADCY2, DEPP1, LDB3, PRTN3, MAPK1, RBX1, DCTN6, PLPP1, AADAC, APOLD1, FRS2, JAG1,
PRG2, UQCR10, STK39, CIB1, ATP2B2, TIPRL, EPAS1, PRKCA, PLPPR4, IFNGR1, SC5D, RAB6B, TPSAB1, DYNLT1, ANXA10, CTSH, KRT6A, SERINC5, CPE, TMEM45A, HSPB8, F13A1, HLA-DQA1, TSC22D3, STXBP6,
DYNC1I1, RLIG1, B3GALNT1, PLA2G4A, KLHL41, PDP1, PTS, WDR70, SLN, RGS10, AMIGO2, GUCY1A1, TPST2, INHBB, RHOB, PEA15, MOB4, TRIM23, PSMA6, CSF2RB, SNCAIP, UFD1, FOXG1, PSD3
